Organism: Homo sapiens
Source: Enrichr library RummaGEO DrugPerturbations 2025 (part 1 of 2)
Set type: genes differentially expressed after treatment with a drug or compound
Resource: https://rummageo.com/

Up-regulated or higher (1781):
A1CF, AACS, AADAC, ABAT, ABCA1, ABCA5, ABCB1, ABCB4, ABCB6, ABCB7, ABCC2, ABCC3, ABCC4, ABCC5, ABCC6, ABCD2, ABCD3, ABCF3, ABCG2, ABHD11, ABHD12, ABHD15, ABHD16A, ABHD17C, ABHD2,
ABHD3, ABHD4, ABHD6, ABLIM3, ACAA1, ACAA2, ACACA, ACAD8, ACADS, ACADSB, ACADVL, ACD, ACER3, ACMSD, ACO1, ACOT11, ACOT13, ACOT8, ACOX1, ACP2, ACSL1, ACSL3, ACSL4, ACSL5, ACSM2A,
ACSS2, ACSS3, ACVR1B, ACY1, ACYP2, ADAM23, ADAM28, ADCK1, ADCK2, ADCY2, ADGRG2, ADGRG7, ADH5, ADH6, ADIPOR2, ADRA1A, ADRA2A, ADRA2C, ADRB1, AFAP1L2, AFF1, AFTPH, AGMAT, AGMO, AGPAT2,
AGPAT3, AGTR1, AIFM1, AIFM2, AIG1, AK3, AKAP1, AKAP7, AKR1B1, AKR1B10, AKR1C1, AKR1C2, AKR1C3, AKR1D1, ALAD, ALDH1A1, ALDH5A1, ALG1, ALG11, ALG12, ALG2, ALG5, ALKAL1, ALKAL2, ALS2,
ALS2CL, AMACR, AMBP, AMDHD2, AMFR, AMN, AMN1, AMT, ANAPC16, ANAPC2, ANGEL1, ANGPTL4, ANK2, ANKFY1, ANKRD39, ANKRD46, ANKRD9, ANKS4B, ANO5, ANO9, ANPEP, ANXA10, ANXA4, ANXA7, ANXA9,
AOC1, AOX1, AP1G1, AP1M2, AP3S2, APCS, APH1A, APH1B, APOA2, APOB, APOBR, APOC1, APOE, APOL6, APPL2, APRT, AREG, ARFGAP2, ARFGEF2, ARHGAP18, ARHGAP27, ARHGAP44, ARHGAP8, ARHGEF10L, ARHGEF12,
ARHGEF16, ARHGEF18, ARHGEF19, ARHGEF35, ARL6IP1, ARMH3, ARPC1B, ARRDC3, ARSA, ARSD, ART3, ART5, AS3MT, ASAH1, ASL, ATAT1, ATF7IP2, ATG2A, ATG2B, ATG4A, ATG4C, ATL1, ATOH8, ATOSA, ATP12A,
ATP1A3, ATP1A4, ATP1B1, ATP2A2, ATP2B1, ATP2C2, ATP5F1A, ATP5F1B, ATP5MC3, ATP6V0A1, ATP6V0B, ATP6V0E1, ATP6V1A, ATP6V1C1, ATP6V1H, ATP8B1, ATPAF1, ATRN, ATXN7L3B, AUH, AUP1, AVL9, B3GALNT2, B3GAT1, B3GNT3,
B4GALNT2, B4GALT1, BAAT, BACE1, BAX, BBS12, BCAP31, BCL2L1, BCL7A, BDH1, BDH2, BECN1, BEX2, BHLHA15, BICDL2, BIN1, BKGD, BLNK, BLOC1S1, BLTP2, BLVRB, BMF, BORCS6, BPHL, BRAF,
BRAT1, BRI3BP, BRINP2, BSPRY, BTBD3, BTG1, BUD23, C11orf52, C1orf115, C1orf116, C1orf210, C1orf226, C1QTNF1, C2CD3, C2CD5, C2orf72, C5, C6orf47, C6orf89, C8A, C8B, CA2, CA4, CAB39L, CACFD1,
CACUL1, CADM2, CALB1, CALCOCO2, CALML4, CAMK2N1, CAMKK2, CAMSAP3, CAPN8, CARD10, CARNMT1, CASR, CASTOR2, CBR1, CBR4, CC2D1B, CCDC125, CCDC126, CCDC24, CCDC25, CCDC87, CCL15, CCNC, CCNE1, CCNJL,
CCPG1, CD24, CD302, CD36, CD46, CD68, CDADC1, CDC42BPG, CDC50B, CDH12, CDH17, CDH20, CDHR5, CDK5RAP1, CDPF1, CDX2, CEACAM1, CEACAM5, CEACAM6, CEBPA, CELA3A, CELA3B, CELF1, CEP85, CEPT1,
CERS2, CFAP100, CFAP73, CFAP77, CFB, CFLAR, CGN, CHCHD1, CHD1L, CHDH, CHEK2, CHI3L1, CHLSN, CHORDC1, CHPT1, CHST9, CIAO1, CIAO2A, CIDEC, CISD1, CKMT1A, CKMT1B, CKMT2, CLCN2, CLCN6,
CLCN7, CLDN1, CLDN12, CLDN2, CLDN23, CLDN4, CLDN7, CLIP4, CLN3, CLN5, CLN6, CLPTM1, CLPTM1L, CLU, CLUH, CLYBL, CMAS, CMBL, CMC1, CMPK2, CMTM4, CMTM8, CNGA1, CNKSR1, CNKSR3,
COA6, COL17A1, COL2A1, COL9A2, COLEC12, COMMD4, COMMD5, COMMD8, COMP, COMT, COPRS, COQ10A, COQ3, COQ5, COQ8A, CORIN, CORO2A, CORO7-PAM16, COX11, COX14, COX17, COX18, COX6C, COX7A2, COX7C,
COXFA4, CP, CPB2, CPEB3, CPLX2, CPM, CPNE3, CPNE5, CPNE8, CPPED1, CPT1A, CPT2, CPVL, CRB3, CREB3L3, CREG1, CROT, CRY2, CRYBG2, CRYL1, CRYM, CRYZ, CSRP1, CSTB, CTC1,
CTNS, CTSA, CTSD, CTSE, CTSH, CTSL, CTSZ, CTXND1, CUL4A, CXCL11, CXXC1, CYB561D1, CYB5A, CYB5B, CYCS, CYP1A1, CYP2B6, CYP2C18, CYP2C19, CYP2C8, CYP2C9, CYP3A5, CYP4A11, CYP4V2, CYP51A1,
CYP7B1, DACH1, DAPL1, DARS2, DAZAP2, DBI, DCAF6, DCDC2, DCPH1, DDR1, DDRGK1, DECR1, DECR2, DENND1C, DENND4C, DEPDC1B, DEPDC7, DEPTOR, DERA, DHCR24, DHCR7, DHRS11, DHRS7, DHRSX, DIPK1B,
DKK1, DLAT, DLC1, DLST, DMKN, DNAI3, DNAJA3, DNAJB11, DNAJC16, DNAJC22, DNAJC3, DNASE2, DNMBP, DNPEP, DOCK8, DOCK9, DOLK, DPH1, DPP3, DPP4, DPP7, DPP9, DPYD, DRAM2, DTD1,
DTX3L, DTX4, DUOX2, DUOXA2, DUSP13A, DYNC1I1, EBPL, ECH1, ECHDC2, ECSIT, EDA, EDAR, EDEM2, EDN3, EFNA1, EGF, EGFL7, EHF, EHHADH, EI24, EIF4E3, EIF4EBP2, ELF3, ELMOD3, ELOVL2,
ELOVL5, ELOVL6, ELOVL7, EMC3, EMC4, EMC7, EMID1, ENGASE, ENPEP, ENPP2, ENPP5, ENTPD5, EPAS1, EPB41L4B, EPCAM, EPHA1, EPHX1, EPHX4, EPOR, EPS8L2, ERAP2, ERBB3, ERG28, ERGIC3, ERLIN2,
ERMP1, ERRFI1, ESPN, ESRP1, ESRP2, ESRRA, ETFA, ETFB, ETFDH, ETNK1, ETNPPL, EXOC3L4, EXOSC3, EXOSC7, F11R, F13A1, F13B, F3, FA2H, FAAH2, FABP1, FADS2, FAH, FAM110A, FAM13A,
FAM174A, FAM20A, FAM234A, FAM3B, FAM53B, FANCF, FASN, FASTKD1, FASTKD2, FBLN5, FBXL4, FBXO22, FBXO9, FCGRT, FDFT1, FDPS, FDX1, FECH, FER1L6, FGA, FGB, FGF19, FGFR3, FGFR4, FGG,
FGL1, FHDC1, FHIP1A, FHIT, FHL2, FIGNL2, FITM2, FKBP5, FLVCR1, FLVCR2, FLYWCH2, FMO5, FNDC5, FOXA1, FOXA2, FOXA3, FOXQ1, FRAT1, FRAT2, FRK, FRMD4A, FRMPD1, FTH1, FTL, FUCA1,
FUCA2, FURIN, FUT2, FUT9, FXYD2, FXYD3, FYB1, FZD5, FZR1, G6PC1, GABARAPL1, GABARAPL2, GAD1, GAL3ST1, GALK1, GALK2, GALNT2, GALNT3, GALP, GALT, GAREM1, GAS6, GATC, GBA1, GBA2,
GC, GCDH, GCH1, GCLC, GCLM, GCNT3, GCNT4, GDA, GDE1, GDF15, GDPD1, GGCT, GGT7, GHITM, GIPC2, GJB1, GLB1, GLDC, GLE1, GLMP, GLS2, GLUL, GM2A, GMNN, GMPR2,
GNPDA1, GNPTG, GNS, GOLGA1, GOLM1, GOLT1A, GOT2, GP2, GPAM, GPAT3, GPBP1L1, GPCPD1, GPD1L, GPLD1, GPNMB, GPR108, GPR157, GPRC5C, GPX2, GPX3, GRAMD1B, GRAMD2B, GRAMD4, GRB14, GRB7,
GRHL2, GRID1, GRID2, GRM3, GRTP1, GSAP, GSR, GSTA1, GSTA2, GSTK1, GSTO1, GSTT2B, GUCY2C, GUSB, GYG2, GYS2, HABP2, HACD2, HACD3, HADH, HADHA, HADHB, HAL, HAVCR1, HCN1,
HDAC1, HDHD2, HDHD3, HEBP1, HERC3, HES2, HEXA, HEXB, HGD, HHEX, HIBADH, HIBCH, HIF1AN, HINT1, HIP1R, HIPK2, HKDC1, HLA-G, HMGCL, HMGCR, HMGCS1, HMGCS2, HMGN2, HMGN3, HMOX1,
HNF1A, HNF1B, HNF4G, HOMER2, HOOK1, HOXA6, HPGD, HPN, HR, HRC, HRCT1, HRK, HSD11B2, HSD17B11, HSD17B12, HSD17B2, HSD17B4, HSD17B7, HSDL1, HSDL2, HSPA12A, HSPA4L, HSPD1, HTATIP2, HTN3,
HYDIN, IARS2, ICOSLG, ID1, ID2, IDE, IDH1, IDH3A, IDI1, IFIH1, IFITM10, IFNGR1, IFNLR1, IFT80, IGF2R, IHH, IKBKB, IL15RA, IL18R1, IL1B, IL1R1, IL2RG, IL6R, ILRUN, IMPA2,
INAVA, INHA, INKA2, INPP1, INSIG1, INSYN1, INTS10, INTS8, IP6K2, IPPK, IQCE, IRF1, IRF3, IRF8, ISCA1, ISX, ITFG1, ITGA10, ITGA6, ITGB5, ITIH2, ITPR3, JADE2, JADE3, JARID2,
KANK1, KAT2B, KCNIP1, KCNJ16, KCTD11, KCTD3, KDF1, KDM6A, KDSR, KGD4, KIAA0232, KIAA0319, KIAA0319L, KIF12, KIF13B, KIF3B, KIT, KLB, KLF13, KLF5, KLF9, KLHDC7A, KLHL12, KLHL3, KLHL36,
KLK13, KRT20, KRT23, KRT6A, KRTCAP3, LAD1, LAMA1, LAMA4, LAMP1, LAMP2, LAMTOR2, LAMTOR4, LAMTOR5, LANCL1, LAP3, LAPTM4B, LARGE2, LARP4, LARS2, LCT, LDAH, LDLR, LEAP2, LETMD1, LGALS3,
LGALS4, LIPC, LIPG, LIX1, LLGL2, LMAN2, LMAN2L, LMBR1, LMBRD1, LMBRD2, LMLN, LMTK2, LMTK3, LONP2, LONRF2, LONRF3, LPCAT3, LPIN1, LPIN2, LPIN3, LRATD1, LRBA, LRG1, LRP12, LRP5,
LRPAP1, LRPPRC, LRRC19, LRRC28, LRRC31, LRRC8D, LRRN1, LRRTM3, LSG1, LSR, LTBR, LURAP1L, LYNX1, LYPLA2, LYRM7, LYST, M6PR, MACROH2A1, MAFG, MAIP1, MAL2, MALRD1, MAN2A2, MANBA, MANSC1,
MAOA, MAOB, MAP7, MAP7D2, MAPK13, MAPK14, MAPRE3, MARS2, MARVELD2, MARVELD3, MAT1A, MAT2B, MBL2, MBNL3, MCCC1, MCCC2, MCOLN1, MCTP2, MEGF9, MEP1A, METTL17, MFAP3L, MFSD11, MFSD6, MGAM2,
MGAT4A, MGAT4B, MGLL, MGST1, MGST2, MICA, MICOS10, MIGA2, MINK1, MIPEP, MISO1, MKNK1, MKNK2, MLXIPL, MMAA, MMACHC, MMP11, MPC2, MPPE1, MPV17L, MPZ, MPZL2, MPZL3, MRM1, MRM3,
MRO, MROH1, MRPL16, MRPL20, MRPL30, MRPL34, MRPL50, MRPL55, MRPS15, MRPS31, MRPS34, MRRF, MRS2, MSMB, MSMO1, MSRB1, MT2A, MT3, MTARC1, MTCH2, MTERF2, MTFR1, MTFR1L, MTG1, MTTP,
MUC13, MUSK, MVK, MX1, MX2, MYCBP, MYD88, MYH14, MYH6, MYLK3, MYO1D, MYZAP, N4BP2L1, NAA40, NAA50, NAALAD2, NADK2, NAGPA, NALF2, NAPRT, NAPSA, NARS2, NAT8, NBEAL2, NBR1,
NCMAP, NCOA4, NCR3LG1, NDRG2, NDUFA10, NDUFA9, NDUFAF1, NDUFB1, NDUFB4, NDUFB5, NDUFB6, NDUFB9, NDUFC2, NDUFS2, NDUFS3, NECAB3, NECAP1, NECTIN1, NEK8, NEK9, NFS1, NHERF1, NHLRC1, NHSL1, NINJ1,
NIPAL1, NIPAL2, NIT1, NIT2, NKX6-3, NLRP2, NLRX1, NME3, NMRK2, NNT, NOMO3, NOP9, NOS1AP, NPC1, NPC1L1, NPC2, NPR1, NQO1, NQO2, NR0B1, NR0B2, NR1H3, NR1H4, NR2F1, NR3C2,
NR5A2, NR6A1, NRCAM, NSDHL, NT5DC1, NTN1, NTPCR, NUDT12, NUDT6, NUDT9, NUP210, NXPE3, OAS1, OCLN, OGDH, OGDHL, OGFOD2, OLFM4, OMA1, ONECUT1, ONECUT2, OPN3, ORAI3, ORM1, ORMDL3,
OSGIN1, OTULINL, OVOL1, OXA1L, PAFAH2, PAGR1, PAH, PANK1, PANK3, PAQR5, PAQR9, PARP12, PARP14, PARP9, PATJ, PCCA, PCDHA4, PCDHB16, PCID2, PCK1, PCSK5, PCSK6, PCSK9, PCTP, PCYOX1,
PCYT1A, PCYT2, PDE12, PDE1B, PDE1C, PDE3B, PDE9A, PDF, PDGFD, PDK4, PDSS2, PDXDC1, PDZK1, PEBP1, PECR, PEG10, PER1, PERP, PET117, PEX19, PEX5, PFKFB2, PFKM, PGAP2, PGAP3,
PGBD5, PGCKA1, PGPEP1, PGRMC1, PHGDH, PHGR1, PHKA1, PHKA2, PHYH, PHYHIPL, PI3, PID1, PIK3CB, PINK1, PIR, PITPNM3, PKP3, PLA1A, PLA2G12B, PLA2G5, PLA2R1, PLAAT3, PLAAT4, PLAC8, PLCXD1,
PLEKHG6, PLEKHH1, PLIN2, PLPP6, PLS1, PLSCR4, PLXNB1, PMM1, PMPCB, PNPLA3, PNPLA6, PNPO, POFUT1, POLD4, POMT2, PON2, PORCN, PPA2, PPARG, PPARGC1B, PPCS, PPIC, PPIF, PPM1H, PPP1R27,
PPP1R3A, PPP1R3B, PPP2R1B, PPP2R2C, PPP2R5A, PPP6R2, PPTC7, PRADC1, PRCP, PRDX1, PRG2, PRKAG2, PRKCD, PRKCSH, PRLR, PRMT6, PROC, PROCR, PROX1, PRR15, PRR15L, PRRG2, PRRG4, PRSS2, PRSS22,
PRSS58, PRSS8, PRXL2A, PSAPL1, PSD4, PSEN2, PSENEN, PSMA3, PSMB1, PSMB10, PSMB4, PSMB9, PSMD11, PTCD3, PTDSS1, PTGER2, PTGER4, PTGR1, PTK2B, PTPMT1, PTPN3, PTPN6, PTPRF, PTPRJ, PTPRQ,
PUDP, PYCARD, PYCR2, QPRT, QSOX1, RAB11FIP4, RAB17, RAB25, RAB29, RAB37, RAB3B, RAB4B, RAB5IF, RADX, RALGAPA2, RALGPS1, RALGPS2, RASL11A, RASSF4, RAVER2, RBBP8NL, RBM19, RBM47, RBP4, RCAN3,
RCBTB1, RCC1L, RDH11, RDH12, REEP1, REEP5, RER1, RETREG3, RETSAT, RFFL, RGL3, RGN, RHBDD2, RHOBTB2, RHOD, RHOF, RHPN1, RHPN2, RIDA, RIMBP2, RIPK3, RMDN1, RMDN3, RMND5B, RNASEH2C,
RNF128, RNF43, RNFT1, ROBO2, RPH3AL, RPS27L, RPS6KA1, RPS6KA3, RPUSD3, RPUSD4, RRAGD, RRM2B, RSAD1, RTN3, RTN4RL1, RTP4, RXYLT1, S100A14, S100A9, S100P, S100PBP, SAA2, SACK1B, SACK1F, SACK1H,
SALL1, SALL4, SAMM50, SAR1B, SARAF, SAT2, SC5D, SCAMP3, SCAP, SCARB1, SCCPDH, SCD, SCGN, SCML1, SCNN1A, SCNN1B, SCOC, SCPEP1, SCRN2, SDC1, SDC4, SDCBP2, SDHC, SDHD, SEC11C,
SEC14L2, SEC14L3, SEC24C, SEL1L3, SELENOP, SEMA4G, SEMA6A, SEPHS2, SERGEF, SERINC2, SERPINA1, SERPINA4, SERPINA5, SERPINB1, SERPINE2, SERPINF2, SERPING1, SERPINI1, SESN1, SFT2D2, SFTPA2, SFXN4, SFXN5, SGCE, SGK1,
SGK3, SGPL1, SH2D1B, SH3BGRL2, SH3D19, SH3YL1, SHANK2, SHMT1, SIAE, SIL1, SLAIN1, SLC10A2, SLC12A7, SLC13A2, SLC16A10, SLC16A13, SLC16A14, SLC16A6, SLC16A9, SLC17A1, SLC17A4, SLC17A5, SLC18B1, SLC19A3, SLC1A1,
SLC1A3, SLC22A23, SLC22A3, SLC22A5, SLC25A1, SLC25A10, SLC25A13, SLC25A15, SLC25A18, SLC25A20, SLC25A21, SLC25A30, SLC25A33, SLC25A38, SLC25A39, SLC25A4, SLC25A40, SLC25A44, SLC25A5, SLC26A1, SLC26A2, SLC26A6, SLC27A2, SLC27A3, SLC27A4,
SLC29A2, SLC29A3, SLC29A4, SLC2A12, SLC2A2, SLC2A4, SLC2A8, SLC30A1, SLC30A10, SLC31A1, SLC35B1, SLC35B3, SLC35D2, SLC35G1, SLC36A1, SLC37A1, SLC37A2, SLC38A1, SLC38A4, SLC38A6, SLC38A7, SLC38A8, SLC38A9, SLC39A11, SLC39A5,
SLC39A9, SLC3A2, SLC40A1, SLC41A3, SLC43A1, SLC43A2, SLC44A1, SLC44A3, SLC46A1, SLC46A3, SLC49A3, SLC49A4, SLC4A4, SLC4A8, SLC51B, SLC5A5, SLC5A6, SLC66A1, SLC67A1, SLC6A11, SLC6A4, SLC6A6, SLC7A10, SLC7A11, SLC7A2,
SLC7A8, SLC9A7, SLCO2B1, SLCO4C1, SLPI, SLTM, SMAGP, SMAP2, SMARCD2, SMG5, SMIM10L2B, SMIM14, SMIM3, SMLR1, SMPD1, SNAP25, SNAPC5, SNPH, SNTB1, SNX19, SNX30, SOAT1, SOD1, SOD2, SORL1,
SOWAHA, SOWAHB, SP8, SPCS1, SPCS2, SPG21, SPG7, SPHK2, SPINK1, SPINT1, SPIRE2, SPNS1, SPOCK2, SPON2, SPPL2A, SPRING1, SPRY2, SPTLC3, SPX, SQLE, SQOR, SQSTM1, SRD5A3, SREBF1, SREBF2,
SRPRB, SRXN1, SS18L2, SSC4D, SSTR3, ST14, STAP2, STARD10, STARD4, STAT1, STAT2, STAT6, STBD1, STEAP3, STIM1, STIMATE, STK39, STOML2, STON2, STRADB, STRIP2, STX12, STX3, STX4, STX6,
STXBP2, SUCLG1, SUCLG2, SUDS3, SUGP2, SULT1A1, SULT1A2, SULT1B1, SUMF1, SUMF2, SUOX, SUPT7L, SURF1, SUSD3, SVIP, SYCP2, SYNE4, SYNJ2BP, SYPL1, SYT13, TAB3, TACO1, TACR1, TAF11, TAFA4,
TAPBPL, TARBP1, TBC1D14, TBC1D2, TBC1D7, TBC1D8, TBK1, TBPL2, TBXAS1, TCIRG1, TCN2, TCTN3, TDP2, TECPR1, TEX264, TFCP2L1, TFDP2, TFF1, TFPI2, TFRC, TGFA, TGFBR2, TGOLN2, THRB, THSD7A,
TIMM10B, TIMM13, TIMM17A, TIMMDC1, TINAGL1, TINCR, TJP2, TJP3, TK2, TKT, TLCD4, TLE1, TLR4, TM4SF4, TM4SF5, TM7SF2, TM9SF2, TMBIM1, TMBIM4, TMBIM6, TMC4, TMCO1, TMCO4, TMED4, TMEM101,
TMEM116, TMEM120A, TMEM125, TMEM129, TMEM135, TMEM139, TMEM140, TMEM144, TMEM14B, TMEM161B, TMEM177, TMEM179B, TMEM184C, TMEM192, TMEM205, TMEM229B, TMEM236, TMEM238, TMEM245, TMEM25, TMEM33, TMEM37, TMEM38B, TMEM41B, TMEM45B

Set: GSE125862 2 V 0 DEXAMETHASONE HUMAN
Study: GSE125862
